# LJP006 LNCAP 3H-canertinib-10

Organism: Homo sapiens
Source: Enrichr library LINCS L1000 Chem Pert
Set type: genes differentially expressed after treatment with a drug or compound
Resource: https://clue.io/

Up-regulated or higher (41):
- ASCL1 (achaete-scute family bHLH transcription factor 1)
- AZGP1 (alpha-2-glycoprotein 1, zinc-binding)
- C1QB (complement C1q B chain)
- CAPG (capping actin protein, gelsolin like)
- CEACAM5 (CEA cell adhesion molecule 5)
- CHAC1 (ChaC glutathione specific gamma-glutamylcyclotransferase 1)
- CHI3L1 (chitinase 3 like 1)
- CHI3L2 (chitinase 3 like 2)
- CLU (clusterin)
- DDIT4 (DNA damage inducible transcript 4)
- DHCR24 (24-dehydrocholesterol reductase)
- DNAJB1 (DnaJ heat shock protein family (Hsp40) member B1)
- DUSP1 (dual specificity phosphatase 1)
- EDEM1 (ER degradation enhancing alpha-mannosidase like protein 1)
- FADS3 (fatty acid desaturase 3)
- FMO2 (flavin containing dimethylaniline monoxygenase 2)
- G0S2 (G0/G1 switch 2)
- GSTT1 (glutathione S-transferase theta 1)
- H1-0 (H1.0 linker histone)
- HMGCS2 (3-hydroxy-3-methylglutaryl-CoA synthase 2)
- HMOX1 (heme oxygenase 1)
- HSPA1A (heat shock protein family A (Hsp70) member 1A)
- HSPA6 (heat shock protein family A (Hsp70) member 6)
- LPAR2 (lysophosphatidic acid receptor 2)
- ME1 (malic enzyme 1)
- MMP12 (matrix metallopeptidase 12)
- MT1F (metallothionein 1F)
- MT1M (metallothionein 1M)
- NEAT1 (nuclear paraspeckle assembly transcript 1)
- NEBL (nebulette)
- PCDH9 (protocadherin 9)
- PLA2G2A (phospholipase A2 group IIA)
- SCNN1A (sodium channel epithelial 1 subunit alpha)
- SCRG1 (stimulator of chondrogenesis 1)
- SEL1L3 (SEL1L family member 3)
- SERPINA3 (serpin family A member 3)
- SLC7A11 (solute carrier family 7 member 11)
- TGM2 (transglutaminase 2)
- TM4SF1 (transmembrane 4 L six family member 1)
- TSC22D3 (TSC22 domain family member 3)
- XYLT1 (xylosyltransferase 1)

Down-regulated or lower (37):
NVL, FOSL1, SPARC, BCHE, ANK3, CXCL14, DEGS1, CDK1, CKAP4, ADAM9, MYC, HEY1, PLXNC1, CTSH, CCL20, LGALS3BP, RCAN2, KCTD12, CLC, IFI16, FABP4, NELL2, IGF2BP3, CD36, F5,
DKK1, CASP10, PRKACB, TMSB15A, POSTN, CA12, DUSP6, TIMM9, RRM2, NT5DC2, LAPTM4B, PRG2
